Gene set: CPC008 A549 6H-ncgc00188324-02-10.0
Species: Homo sapiens
Database: Enrichr library LINCS L1000 Chem Pert
Set type: genes differentially expressed after treatment with a drug or compound
Resource: https://clue.io/

Up-regulated or higher (84):
ABCA5, ABCA6, ACD, AFF1, ALDH7A1, ALOX5AP, ANKRA2, AOAH, ATF5, ATP2B2, BNIP3, CCDC6, CHD5, CPNE6, CPOX, CRTC3, CXCR5, DKFZP434A062, FN1, HTR5A, HTT, ICAM1, IDS, IDUA, IFNA2,
IFNGR1, IGF2R, IGKC, IL12A, IL16, IL17RC, INTS9, INVS, ITCH, ITGA2, ITGA2B, KAZALD1, KCNAB1, KCNH6, KCNQ1DN, KDM4C, KLK3, KRIT1, LAMA2, LHCGR, LOC100508797, LSM14A, MAP4K5, MAPKBP1, MARS1,
NALF2, NOTCH1, NPHP4, NPR2, NR4A3, NRP1, NRSN2, NRTN, OR10J1, PDIA5, POLR2I, PREPL, PRNP, PTPN18, PTPN21, PTPN22, RALGDS, RENBP, RGS10, RNF34, SLC25A46, SMYD3, STUM, SYNRG, TADA3,
TAPBPL, TBC1D1, TCF12, TM4SF1, TOP2A, TRPM3, ULK2, ZNF329, ZSCAN32

Down-regulated or lower (55):
PAPPA2, GATA3, HBB, ERN1, DDR1, CNPPD1, ABCC6, EAPP, ASMT, HADHB, CHRD, ARHGAP33, GABRR2, CCDC81, CALCRL, GCAT, PPIC, ABCC8, CDKN2A, ACOX1, CEP135, DZIP1, APBB2, CDC42BPA, ATXN7L1,
TNFRSF4, CEP164, FBXW10B, PSMG1, POLB, CREM, APEH, ZNF862, AKR7A3, AMBN, ATP6V0E1, COG7, COPZ2, CDK10, TRIB1, TATDN2, ERAP1, ABHD2, EIF5A, ETAA1, VPS28, BCAT1, CTTN, PLA2G15, NR1I2,
PPP1R17, ECEL1, CYP17A1, CLPP, FDFT1
